Organism: Homo sapiens
Source: Enrichr library L1000 Kinase and GPCR Perturbations
Set type: genes differentially expressed after knockdown, knockout, mutation or overexpression of the named gene
Resource: https://clue.io/

Up-regulated or higher (300):
ACAA2, ACIN1, ACTR8, ADAM30, ADGRB1, AFAP1, AKAP13, ALOX12P2, ANGPT2, ANKRA2, APBA1, ARHGAP26, ASMTL-AS1, ATF3, AVPR2, B3GALT2, B3GAT1, B4GALT1, BARX1, BBS9, BIRC3, BSPRY, BTN2A3P, BTNL2, C5AR2,
CACNA1F, CACNA1G, CACNG3, CASP10, CCDC121, CCDC40, CCDC82, CCNK, CCT8, CDADC1, CDKL3, CDX1, CHRM4, CLK3, COL11A2, COL4A6, COQ9, CRELD1, CRTAC1, CRYBA4, CRYBG2, CRYGA, CSNK1E, CTLA4, CTSS,
CYLD, DCAKD, DCC, DENND2A, DEPDC5, DIO2, DLGAP4, DNAJC28, DOK2, DOP1A, DRD3, DRD4, DTNA, DYRK1A, EEF1G, EFL1, EFR3B, EMID1, EMX1, ENGASE, EPM2A, ERN1, EXTL1, FAM30A, FAM3A,
FGF16, FGF23, FJX1, FLT3, FMO3, FOXD3, FOXL1, FXYD3, GABRR1, GABRR2, GCM1, GDF5, GFRA2, GGTLC2, GH2, GLMN, GNL3LP1, GNRH2, GPR27, GRIA4, GRIN2A, GRIP1, GRM7, GTPBP1, GUCY1A2,
H2BC11, H3-4, HADHB, HCG9, HEXA-AS1, HIF1A, HOXA6, HOXD10, HS6ST1, HTR2C, HYDIN, IFNA6, IFNW1, IL21R, IL2RA, IMPG2, IRAK3, IRX5, ITPKA, JAK3, JCAD, JPH2, KCNA2, KCNA4, KCNB2,
KCNH1, KCNJ14, KCNV1, KDM4A, KIF16B, KIF1A, KIF3B, LAMTOR5, LGALS13, LOC100130741, LOC100131510, LOC730227, LPL, LTF, LUZP1, LY9, LYPLA2, MAGEA11, MAP3K13, MAPK4, MAPRE2, MAS1, MATN1, MCF2L-AS1, MEAF6,
MEOX1, MGAT4C, MIER2, MMS19, MOSPD2, MPC2, MRAS, MRPL41, MTOR, MUS81, MYCT1, MYLK3, MZF1, NAA40, NEUROD4, NHLH1, NOX1, NPEPL1, NPR1, NXN, OLFML2A, OR2F1, OR2H2, OR7E19P, OSBPL7,
OXCT2, PACRG, PARP11, PCDHA2, PCOLCE2, PDE1B, PDGFB, PDZRN4, PI4KA, PIGZ, PIK3CD, PKNOX2, PLA2G2E, PLAC8, PLCB2, PLCH2, PLEKHO2, PMS2P4, POLH, PPIL2, PPIP5K1, PRDM13, PROP1, PRX, PSG1,
PSG9, PTPN21, RABEP1, RALYL, RAPGEF4, RAPSN, RARA, RASAL1, RBBP9, RGS12, RGS6, RIMS2, RNF24, RNFT1, RPL13, RPL35A, RPL37, RPL7, RPS14P3, RPS17, RPS28, RSPH14, RSRP1, RXFP3, RYR3,
SCAPER, SCN11A, SELL, SEMA3F, SEMA4F, SEMA6A, SHBG, SLAMF8, SLC10A2, SLCO1C1, SNN, SORL1, SPINK4, SPMAP2, SSBP2, ST3GAL2, ST8SIA3, STX6, SYT2, TAC3, TACR1, TAF1C, TAS2R7, TBC1D22B, TBC1D2B,
TBC1D30, TBCA, TBX1, TBX6, TCEAL4, TDRD1, TEX15, TF, THRB, TLX3, TMLHE, TMPRSS6, TNFSF11, TNS4, TP53BP2, TP53I11, TPRA1, TRAPPC13, TRIM23, TRIP11, TTC3, TUB, TXLNG, U2AF1, UBE3A,
ULK2, URB1, WSCD2, ZBTB43, ZBTB6, ZC3H14, ZFHX2, ZFP2, ZIC4, ZIM2, ZKSCAN5, ZNF154, ZNF214, ZNF225, ZNF302, ZNF334, ZNF335, ZNF345, ZNF408, ZNF586, ZNF589, ZNF614, ZNF682, ZNF771, ZNF835

Down-regulated or lower (300):
ABCB9, ABCF2, ACOX3, ACTL7B, AGFG1, AKAP4, ALDH1B1, ANGEL2, ANKMY1, ANKRD26, ANXA1, ANXA4, ARHGAP15, ARL2BP, ASPM, ATP10A, BIRC5, BTBD2, BUB1, C1orf174, C2CD2L, CAPN11, CASC3, CCDC9, CCN1,
CD44, CDC25B, CDKN2D, CENPA, CENPI, CENPN, CENPO, CHAF1A, CHAF1B, CHMP7, CHRD, CLGN, CLTB, CMTR1, CNOT9, COL18A1, CPA2, CSRP1, CTDSPL, CUTC, CYB5A, CYLC1, CYTH3, DDC, DEAF1,
DEGS1, DEPDC1, DIAPH2, DTYMK, EEF1E1, ELOVL4, ENOX2, ENTPD2, ERCC8, ESPL1, FAF2, FAIM2, FAM66D, FANCA, FANCI, FASTK, FBXO21, FBXO7, FLG, FLOT2, FOXM1, FOXN2, FRG1, G6PD, GANAB,
GAPDHS, GATA1, GEMIN4, GLB1L2, GLUD2, GMEB1, GMPPA, GMPS, GNG12, GPA33, GPBP1L1, GPT, GTSE1, GUCA1B, H2AX, HAUS3, HAX1, HDAC3, HDAC7, HMGB1, HSPB1, IFI35, IGFALS, IGHA1, IGHG1,
IL1RAP, INPP5J, INSL6, INTS7, IPCEF1, IPO8, ITGAE, KBTBD4, KCNK7, KCNQ1DN, KIF20B, KIF2C, KIF4A, KLHL7, KPNA2, KRR1, KRT81, LAMP3, LDLR, LEMD3, LHPP, LIMD1, LOC399904, LORICRIN, LPCAT1,
LRRC75B, LSM4, LSM5, LYZL6, MAD2L1, MALT1, MAP2K2, MAP3K12, MAP7D3, MAPK1, MCM10, MCMBP, MECR, METTL13, METTL4, MIF, MLST8, MMP20, MRM1, MRPL24, MRPS7, MSL2, MUC8, NABP2, NCAPG,
NCAPG2, NCAPH2, NDUFA8, NDUFAF3, NEBL, NECTIN3, NFE2L1, NME1, NOL11, NR2F6, NT5E, NUDC, NUDT13, NUP155, NUP37, NUP50, OAZ1, OR7E156P, ORC5, OSGEPL1, OTUD7B, PAK6, PARD3, PARP12, PAX9,
PCBD1, PCDHGA9, PCOLCE, PEX11A, PHGDH, PIDD1, PIK3C2G, PLAC1, PLD1, PLK4, PMP22, PMS2P3, PNLIP, POLR3F, POU6F1, PPAN, PPIC, PPIH, PRKAA1, PRKAG1, PRKRA, PRM1, PRPF4, PRR3, PRRC1,
PRRG4, PSAP, PSMB6, PSMC3IP, PSME4, PSPN, PTPN18, PTPRS, PXMP4, RAB3D, RAD54B, RANGAP1, RASSF7, RBMX2, RCE1, REPIN1, RETREG3, RLIG1, RMC1, RMI1, RMND5B, RNF31, RNH1, RPA1, RPLP0,
RPN1, RPS3, RRP15, RYK, SCAF11, SCN1B, SENP3, SETD4, SF3B2, SFT2D2, SH2B3, SIRAL2, SKIC8, SKP2, SLC18A3, SLC45A2, SMC2, SMPD2, SMURF1, SNRNP35, SNRNP40, SNTB1, SNX29, SP3, SPR,
SPRED2, SSNA1, STAMBP, STK11, STYXL1, SUMO1, SYNRG, TAF12, TBC1D10B, TBXAS1, TCP11L1, TFPI2, TGFBI, THADA, TIMELESS, TINF2, TJP1, TMEM187, TMEM222, TNPO3, TOMM22, TRAIP, TRIM66, TRIP13, TROAP,
TUBA1A, TUBA3C, TUBB6, TWF1, TXNL4B, TYW2, UBE2D2, UBQLN3, UCP3, UMPS, USP29, USP39, USP7, UTP18, UTP25, VPS26C, WDCP, WIPF2, YARS2, YBX3, YKT6, ZDHHC3, ZGPAT, ZNF221, ZNF35

Gene set: ATM knockdown 96h A549
